# BA-66-BL56_0.01uM

Organism: Homo sapiens
Source: Harmonizome dataset NIBR DRUG-seq U2OS MoA Box Gene Expression Profiles
Set type: drug perturbation
Association: gene-drug perturbation associations by differential expression of gene following drug perturbation
Measurement: gene expression by RNA-seq

Dose=0.01uM, 1-(3-Hydroxy-5-(thiophen-2-yl)phenyl)-3-(naphthalen-2-yl)urea, frizzled-4 anatagonist targeting FZD4 (Novartis, 90478321)

Increased expression (4):
- CD300LB (CD300 molecule like family member b)
- FAU (FAU ubiquitin like and ribosomal protein S30 fusion)
- UPP1 (uridine phosphorylase 1)
- ROMO1 (reactive oxygen species modulator 1)

Decreased expression (17):
MOCS3, ZNF740, MAGEA6, VAPA, MAGED1, SRD5A1, WIPF1, DELE1, TSPAN9, HDAC2, CHST3, HMX2, DHRS4L2, COL6A2, TEX10, RIPK1, RFXANK

Link: https://pubchem.ncbi.nlm.nih.gov/compound/90478321
